# NSC319726 5351307 human GSE35972 sample 2479

Organism: Homo sapiens
Source: Enrichr library Drug Perturbations from GEO
Set type: genes differentially expressed after treatment with a drug or compound
Resource: http://www.ncbi.nlm.nih.gov/geo/

Up-regulated or higher (309):
AARS1, ADM, ADORA2B, ADPRM, AFDN-DT, AK4, ALDOA, ALMS1-IT1, ALOX12B, ANG, ANKRA2, ANKRD20A2P, ANKRD20A9P, ANKRD37, APBB3, ARC, ARFGEF3, ARK2C, ARL6, ARRDC3, ARRDC4, ASB5, ATF3, AXIN2, BCL6,
BHLHE40, BIRC3, BMI1, BNIP3, BNIP3L, BTG1, C11orf96, CALHM6, CCN1, CCN2, CCND2, CCNG2, CD68, CDH7, CDK20, CEBPB, CFAP96, CHAC1, CHSY1, CLU, CRACR2B, CREBRF, CRISPLD2, CRY1, CRYAB,
CSRP2, CSTA, CTH, CTSL, CTSLP8, CXCR4, DDIT3, DDIT4, DDX41, DEGS2, DLL1, DLX2, DNAJB9, DNAL4, DSC2, DUSP5, EFNA3, EGLN1, EGR4, ELAVL3, ENO2, EPB41L4A-AS1, EPS8, ERO1A, ERRFI1,
ESCO1, ETS1, FAM162A, FAM47E, FAM89A, FAT1, FBXO8, FEM1C, FLJ20518, FOS, FOSB, FOSL2, FOXD1, FOXO3, FOXO3B, FSD1L, GAB2, GAD1, GADD45A, GADD45B, GARS1, GCAT, GFPT2, GPCPD1, GPI,
GPR137B, GPR146, GPR160, GPRC5A, GYS1, H2AC19, HBA1, HES1, HILPDA, HINFP, HK1, HK2, HLA-B, HMOX1, HOXA13, HSPA6, IFT70A, IGF1R, INHBA, INSIG2, IRS2, ISL1, ISM2, JMY, JUN,
KBTBD3, KCTD11, KDM3A, KDM6B, KDM7A, KHDRBS3, KLF10, KLF11, KLF4, KLF5, KLF6, KLHL24, KRTAP1-3, KRTAP2-3, KRTAP2-4, KRTAP3-1, KRTAP3-2, KRTAP4-1, KRTAP4-12, KRTAP4-2, KRTAP4-4, KRTAP4-7, KRTAP4-9, KRTAP9-8, LBH,
LCOR, LETM2, LINC00324, LIPT1, LMLN, LOC100287896, LOC100505584, LOC100507025, LOC100507557, LOC285074, LONRF1, MAFB, MAFF, MAPK7, MIMS1, MIR100HG, MIR210HG, MIR4435-2HG, MMP1, MMP12, MMP3, MOSPD2, MT-ND2, MT1E, MT1F,
MT1G, MT1H, MT1HL1, MT1M, MT1X, MT2A, MXD1, MXI1, MYB, NAMPT, NAP1L3, NDRG1, NEK7, NFIL3, NGFR, NOCT, NPPB, NPPC, NPTN-IT1, NPTX2, NQO1, NR1D2, NR2E1, NR4A3, NRIP3,
NRN1, NUP58, OGA, OPTN, OTUD1, P4HA2, PARP16, PATL1, PCDH8, PDK1, PDK3, PER1, PFKFB3, PFKFB4, PIGA, PLOD2, PLSCR4, PMAIP1, PNPLA8, PPCDC, PPP1R15A, PPP1R3C, PRELID3A, PSMB9, PTGS2,
RAB20, RAB39B, RASD1, RASGRP1, RBCK1, RGPD6, RHCG, RLF, RNASE4, RND3, RNF19B, RNF24, RNMT, RORA, RPL22L1, RPS10P7, RRAGC, RRAGD, SERTAD2, SESN2, SIAH2, SLC12A6, SLC16A14, SLC16A6, SLC2A1,
SLC2A14, SLC2A3, SLC30A1, SLC30A2, SLC3A2, SNAPC1, SNHG1, SNRNP48, SNX10, SOX8, SRXN1, STC2, SUCO, SUSD5, TAF4B, TAP1, TERF2IP, THAP9, THAP9-AS1, TMEM107, TMEM178A, TNFAIP3, TNFRSF12A, TRAPPC2B, TRIB3,
TRIM39, TSC22D3, UAP1, UAP1L1, ULBP1, ULBP2, UPK1A, VEGFA, VLDLR, VLDLR-AS1, WDFY1, WDR45B, WSB1, YPEL5, ZBTB25, ZC3H6, ZFAND2A, ZFAS1, ZFYVE1, ZIC2, ZNF211, ZNF23, ZNF256, ZNF285, ZNF34,
ZNF354A, ZNF383, ZNF548, ZNF570, ZNF571, ZNF596, ZNF624, ZNF654, ZNFX1

Down-regulated or lower (291):
PIF1 PRTFDC1 LOC100509635 HLA-DMB RTN4IP1 LOC100287628 ACTRT3 SRSF6 LOC100509703 AMDHD1 SACK1D HOXC9 C1orf54 LOC338620 PAXIP1-AS2 KIF11 GSTA4 HMGN3 CXXC4 KNSTRN PRND MMRN1 SLC6A16 HSPA5 REEP3
CIP2A SLC7A6 ID1 GATAD2B FZD2 SLC35B4 LOC728903 LOC100506748 CEP128 KIF14 HMGN5 CERK PLA2G4A LINC00314 KLRG1 ENOSF1 ODAM PCDHB16 MANSC1 SLC39A10 UBE2C TMEM237 ZCCHC12 TMPO-AS1 CLMN
BAG1 NCAM1 HYLS1 SDF2L1 HSPA1A HMMR ZBTB42 COA7 ZNF512 RGS13 LBR TMEM183A RTKN2 ABAT MROCKI BCHE LRPAP1 COX7B MTERF2 BST1 SLC44A3 ALDH8A1 APCDD1 TST TSFM
DNASE1L1 TMEM35A UBBP2 CENPE FKTN CGN HTN1 BTN3A3 RASA4 BAMBI LOC646509 FANCL RWDD1 MSX2 EOGT HOXB-AS3 ENY2 LOC100506935 CKMT1A PPID SLC46A3 GLIDR SKA2 NUCB2 MGP
LOC101927027 LSAMP LOC730101 PCDHB5 POP1 DHCR24 ANXA10 LNP1 LOC100507455 FGFBP3 TOMM40L BTN3A2 LRRC34 SRI CDH12 ISOC2 TP53I3 FGF20 ATPAF1 TOP2A AURKA GTSE1 CENPF ATP10D OLFML2A
RPS6KA6 ZFHX4-AS1 SLC25A21 KIF18A PTTG3P SRSF5 SLC17A6 FZD7 MFAP2 METTL2B UBE2S FDPS ARGLU1 CCDC183 DPY19L3 SLC47A1 SDC1 ZNF618 PSMA5 TMT1B PLAC9 BDH2 TRIM73 CRELD2 DKFZP564C152
LOC100505728 NUDT5 HMGB3 FLJ37786 RUMY4 ALG8 FKBP7 GSTT1 SYNC PLPPR4 TM7SF2 STEAP2 HTR2C LPAR1 UBB BIRC5 NIPSNAP3A BORA CPSF6 TNNC1 EPYC SLITRK3 CSN3 KIF20A SLC10A4
TMSB4X ZNF674-AS1 OLMALINC PLS1 FGF9 CEP70 ROGDI SLC18B1 ZRANB2 TPBG LXN RNFT2 LOC100506992 TIPE1 HSD17B6 H4C3 IGSF9 PRMT6 LOC100506100 SLC38A11 MKI67 RGS2 NEK2 AGL GSTO2
GPR180 ETNPPL LOC100288693 ROBO2 CYB5B H2AC17 LOC285178 KIF23 PSMD11 JPT1 TACC3 TRIM59 ANKFN1 MAT2A KERA LRP4 APOBEC3B CCDC178 SPIN2B WIF1 JAM2 CHODL SLC25A35 DSC1 PSMC2
BUB1B GRB14 ANAPC7 ABCD2 SCG5 PRRX1 LINC00537 STXBP4 B4GALT5 FBXO43 ELL3 ITPR2 PBX1 FKBP14 H2AJ SLC16A4 DDX5 LOC100505759 LOC100510692 PLK1 IL18R1 LOC283357 ARHGEF39 SUMO3 CHAC2
BACE2 PTTG1 L3HYPDH SLC25A13 MAGED1 CCNF WLS SKP2 ELOVL6 CLEC1A MATN2 EFNA5 GAS2L3 CDC20 CCNB1 MRPS14 PSRC1 HAPLN1 PCDHB10 NDC80 C12orf56 HMCN1 UHRF1 CDKN3 OLFM3
SLC38A6 CDCA3 ASPM HOTAIR DIO2 CENPA LOC158402 COBLL1 LIN28B PIMREG SCN2A DNAJA1 DLGAP5 GLT8D2 LPCAT1 PIGW

Study: GSE35972
